GSE158834 2 V 13 PALMITIC ACID HUMAN
Homo sapiens, Enrichr library RummaGEO DrugPerturbations 2025

Study: GSE158834
Set type: genes differentially expressed after treatment with a drug or compound
Resource: https://rummageo.com/

Up-regulated or higher (1509):
CCDC187, GPR174, APLP2, SLC19A1, ZBTB44, ZNF783, ZNF658, ACOT4, KLF6, GTF2B, PEX12, ARVCF, ZSCAN9, HLF, GPC2, ZSCAN21, E2F8, SLC29A3, TRIP11, OAS3, TBC1D8, RXRB, ZNF214, FBXO38, UBN2,
ZSCAN26, TBX10, SOX4, FAM131A, TRA2B, KCTD20, SFXN2, EDC4, SNX5, RRBP1, STX17, CATSPER4, HERC1, ZBTB39, STK39, PLEC, SETD1B, DSTYK, MKRN2, NUP205, GATA6, BRD8, HAP1, COPS7B, TPCN2,
ZFPM1, RIPK2, SPG7, MYCBP2, CYBC1, TXNRD3, SLC60A2, NARS1, EPC1, ANXA7, EDIL3, RIC3, HGS, HIF1AN, NOL8, CEP63, CASP3, SH2B1, H3-7, NLK, AGK, SLC45A4, RAPSN, RELCH, PDZD8,
EPG5, ZNF184, FBXO27, QSOX2, STAT1, MLYCD, VAMP7, ZBTB43, VWA5A, FAM222A, ABRAXAS2, HNRNPUL2, TRPM5, COL4A6, KAT7, MMS19, PBXIP1, ATRN, ZNF283, ZNF229, ZNF852, TRIM52, VWA8, WDPCP, PTCD1,
H4C15, C2CD3, STX1B, RTF1, DPY19L4, ACKR5, FCHSD1, TAF1, CYTH2, SLC49A3, BEX2, APEH, MAGED4, EEFSEC, ZNF226, GCLC, NEU3, MAN2C1, ZNF878, REX1BD, ZC3H13, ZNF451, DOK3, ZNF197, WDR11,
SMURF1, ZNF766, PSMD2, WNK4, SLC12A9, TMEM254, VTI1B, CLCN7, ACCS, ANKRD13A, TICRR, CEP164, ZNF43, ZNF595, CEP131, SS18, AK1, HMGXB3, HMG20B, CAPN5, ENOSF1, GPATCH1, UNC119, SPEF2, USP20,
SCAND3, TRIM68, SPTAN1, ZNF334, SPIN3, ZNF708, PINK1, RABGGTB, PIK3CA, TMCO6, THG1L, PLEKHM1, ZAR1L, PPARD, STK10, HINFP, DUSP3, ZNF148, C17orf75, CCNI, ZNF529, FBXL6, FOXJ2, PCMTD1, PER3,
CCDC97, TTL, TMEM128, ZNF800, CSRNP2, PEX11B, MAP3K4, ZBTB38, MED12, POLR3B, ZNF549, ZNHIT6, ZNF496, IFT54, ATXN1L, TCF15, SETD2, SYNJ1, SLC35A1, FAM193B, ASAH2B, ZFYVE27, TTLL4, HAPSTR1, DCLRE1A,
ZNF81, PROC, TACO1, CFAP99, SLC39A6, FBF1, PTPRA, ACOX2, RIPK1, STIL, ZNF263, SMC4, PLAGL2, KDM4C, LTB4R, ABCD4, LRRC37A3, PIK3R1, KCNMB3, ZNF714, CDK11B, ZNF28, OBI1, MRNIP, LZTR1,
ATF6B, DNM2, EML2, CBX8, FKBP15, CCDC149, KIDINS220, C5orf63, ZNF563, ZNF225, TMBIM1, CCNL1, TUBE1, RAP1GAP2, GCA, SCAF8, TJAP1, GIGYF2, TARS2, ZNF140, MYH7B, KAT14, MTOR, KDF1, H2AC6,
DCUN1D2, ZNF420, ZNF425, TMEM67, TEDC1, SMARCE1, ARHGEF1, TSC22D2, FMO5, ZNF333, PCSK5, H2BC26, TMA16, CCDC32, ASXL1, PI4K2A, STEEP1, CACTIN, FGFR1, RNASEH2C, RAD17, ARHGAP11A, SNX8, GTF3C3, STAG3,
MFAP2, ITSN1, UBXN11, NSUN4, UBA5, USP49, ZNF223, DNMT3B, GEMIN5, ZGPAT, DNAJC15, MFSD12, DNAJC21, VPS8, PEX13, GLYR1, TGOLN2, CDC6, RANBP17, SLC30A3, NSFL1C, KAT6A, ZNF577, DCAF7, PALB2,
CRCP, ZNF570, TAOK3, TSSK3, TRAIP, TTC17, ZNF33A, GPRASP2, DHX40, ZSCAN25, PDCL, ERAL1, WASF3, IFIH1, RNF115, BBS1, ZBTB24, DMAC1, NEK4, ANKRD40, PI4K2B, MGA, MARCHF5, IKBKG, FKRP,
ZRANB1, ARHGEF5, GABPB1, LEO1, ARMH4, FN3KRP, CNNM3, SNPH, OGFOD3, NOTCH1, GGA3, ARMC5, ZNF66, RAB3GAP1, AASDH, MAP3K14, ANKMY1, TMEM242, CLSPN, NFAT5, PEX14, ZNF613, CKAP2L, SMPD1, AGFG1,
ANKRD11, TYK2, PXK, RNF6, RCBTB2, ITGA3, OFD1, EIF3J, TIGD2, MYH14, MRPL54, ZFTA, PIP5K1B, ZNF83, RAPGEFL1, ZNF569, DGKZ, COMMD7, GOLGA2, CYB5R5, ZNF493, RANBP6, EZH2, IFT56, GANC,
CYLD, HEXD, GGH, CASC3, SIRAL1, HPX, SPPL2B, PPP1R16A, USP19, HELZ, VPS13D, KMT2A, CTCF, ANKHD1, ZNF181, SLC35A5, GLI4, ZNF23, WDR12, RNF113A, RAD52, RBM15, MRFAP1L1, SMC6, WDR55,
ZNF550, ZNF275, NRIP1, SUGT1, NCOA1, CEP72, BRD1, TK2, RMP24, EML6, CHAC1, DNMBP, GABPB2, ZNF501, ABCA7, ZFP62, ZNF24, SLC30A6, BOD1L1, HELZ2, ZNF7, EFR3A, SERPINI1, CTBP1, SELENON,
ATF5, STK36, RUMY4, ULK1, GDPD5, ARL17B, SLC27A1, ASB7, TAF1C, BTN3A1, ADAMTS17, LOC102724428, MAPKAPK2, H2BC21, RECQL5, CHTF18, CREBBP, SOX13, VTI1A, MAP3K3, PRRT3, CADPS, FUS, PARP6, LENG8,
ZNF512, TFCP2L1, PSTPIP2, PCBD2, AGAP9, FEM1B, CES3, CDC37L1, ZNF813, USP32, NUTM2E, UMPS, CENPF, WDR35, GORASP1, DDX46, CALCOCO1, ZKSCAN4, HGH1, ZNF717, ZNF540, TUBGCP5, PIGA, ZNF280C, MIS18A,
VCPIP1, KDM3A, ZNF45, ZNF573, EXOC1, RANBP10, ZBTB48, UHRF2, ABCB1, RRP8, FAM53C, CRTAC1, MIA3, CEMIP2, FANCC, BCORL1, ATF6, PXDNL, ATF3, ARHGAP26, DUSP12, UQCC3, AP3M2, CENPU, SCAF4,
METAP1, GSPT1, CTDP1, RBM5, PDCD7, CNNM4, TMX3, LRTOMT, SSRP1, COL12A1, GTF2E1, ZNF250, ATAD2, C3orf70, COLQ, USP8, ATP6V0A2, MEN1, PXDN, PPRC1, MDC1, VPS39, PHF20L1, MIB2, PCMT1,
FAM117A, URB1, RCOR2, METTL22, TMEM98, ZNF703, TRMT10B, MICAL1, YPEL1, RERE, RTL10, PLAG1, EP400, ENGASE, PPFIA1, ATF7IP2, TEP1, ZNF599, TTC16, NSD3, RB1CC1, ARHGAP21, DCPS, GAK, TPR,
OGDHL, SRCAP, EFNB2, ARL14EP, ZSCAN23, C1GALT1C1L, H6PD, SLC25A43, ZC3H6, WDR31, ELAC1, TAF15, SLC12A3, PCDHB13, MAP3K1, PABPC4, FANCB, HFE, POLK, TEX19, TEX54, NHLRC2, GLB1, PXMP4, OCRL,
FA2H, RHPN1, MIGA2, SNX19, ACD, CEP104, SGF29, NME6, ZNF260, GLG1, HUWE1, VPS4A, ATG13, CSRP1, TEX14, CLASRP, HACD4, G0S2, CCL20, IP6K2, CDKL5, BCL6, PPP1R37, JUN, LNX2,
TRIM41, TUBGCP3, POFUT1, SDAD1, UCMA, CDKN2B, ELP2, INPP5E, ID4, TPRG1L, ADAT1, SYPL2, YY2, WNK1, SAAL1, TTC21A, GABRA2, LSM14A, GRIN3B, DNAJC3, ATP11A, CLEC16A, DYNLL1, ZNF91, ZNF572,
STK16, NANOS1, FAT1, ZBTB8B, ZNF525, RNF216, SETD4, OR2G6, SERPINB9, ZNF473, SVEP1, SLC35A2, SFT2D2, TAF3, ZNF696, H1-0, CLBA1, NPHP4, KIF3C, BTC, ZKSCAN5, ZNF629, GRIPAP1, WASHC2A, MXD1,
JMJD1C, ATP6V1C1, DDX1, ZSCAN12, DSEL, CEP43, ZSCAN22, ZNF816, EPM2AIP1, NMT2, SNRNP200, ERICH6, DCP1A, CBL, NUTM2A, NFYA, PRSS53, ANKRD27, ZNF554, RIC8A, DNAJC16, OR10G4, RNMT, GTF3C1, ZKSCAN2,
ADAMTS1, GABRQ, SPOUT1, AMMECR1L, PILRB, SLC9A1, STX16, BRMS1L, GGACT, CCDC78, INTS12, PRDM2, TYW1B, CHMP1B, ZMYM1, OTUD5, DROSHA, ZNF724, UTP14A, SPMIP4, ZMYND11, BCAN, C17orf113, RIC1, CHAMP1,
HYOU1, TM6SF2, SLC2A3, ZNF780B, ZNF331, TTC31, ODAD4, KIAA1586, MTM1, SERINC1, ZBTB17, JMY, ARMC9, ARHGEF18, IKZF2, GLE1, BLTP3A, MRPL1, CRBN, AMDHD2, CEP120, ZSWIM5, MLLT6, MAN2A1, ZNF426,
TRIM62, GLCCI1, ZNF606, ZFTRAF1, LTB4R2, KLF11, ERN1, ZNF879, CEP57L1, WDR37, RABL2A, PIGQ, APBB3, ZNF441, CSNK2A2, PARP4, SETD6, COQ5, TBC1D20, MKRN1, ZNF786, STRIT1, SGCZ, GSK3B, NGFR,
RAI1, ZNF354A, WIZ, DLX4, ACACB, JUP, ZNF518A, PEX16, GADD45B, HPS1, DPH6, FAF2, COG2, CIRBP, TMED1, KCTD6, AAGAB, ZNF317, GEMIN7, ZKSCAN3, PLEKHM3, SLC7A6OS, CDAN1, PBLD, RPGR,
RHOB, MLH1, ZNF33B, MBD1, DYNLL2, MYO1D, ZNF285, SAR1B, TEKTIP1, USP4, SLC25A27, ZNF100, EVC, UGGT1, ZNF845, STXBP2, PRKCB, ZNF397, USP7, E2F1, METAP2, EIF4G1, VMAC, RBL1, AUP1,
ZNF799, POLR3F, PUS10, ZNF79, ADGRB3, GON4L, DDHD2, ZCCHC14, PPP1R13B, RETREG3, RSPH3, ZNF276, RPS6KA4, SNRPD2, UBC, RHBDF1, LRIF1, BSN, TONSL, FOXO3, SHCBP1, AGAP5, INIP, ZNF155, THY1,
ZNF92, ICE1, MTMR6, PCSK7, NUTM2D, HEMK1, KCNC3, EOLA2, EEF2K, PCDHGB2, KCTD18, ABCB7, ABCC10, UTP25, KLHL11, SLC9A7, MPZ, GATD1, GMIP, TMCO4, SNRNP35, UBE2D4, ZNF888, ZNF202, KANSL1,
ZKSCAN8, SORBS1, TRMT2B, DCAF10, ZNF222, LPCAT2, ZNF106, YJEFN3, POLR1A, ZNF841, EEF1AKMT2, SNAPC4, SEC16A, GSDME, DOCK3, DPYSL4, RNF103, FAM234A, SPTBN4, VPS54, SNX31, PDCD11, SIK2, FYTTD1, MICALL2,
SLC45A1, C19orf25, ZNF213, TP53INP2, H2BC11, CHCHD7, WDR91, BRD2, ZNF35, ZC2HC1A, CWC25, NPEPL1, MKI67, SLC25A30, ZNF778, ZNF620, ADCK5, TTC4, CYP4V2, SPANXD, DSCAM, WTIP, ZNF829, TRA2A, ALKBH3,
MIXL1, EIF4A2, ENKUR, TMEM25, HDDC3, OPTN, SPICE1, IRAG2, BECN1, CREBRF, NEK2, CRISPLD2, EPC2, COQ3, THNSL2, TUBB3, GRAMD2A, RBBP6, ZER1, SYNM, CYP2C18, SLC38A7, PDHX, AGAP6, MTBP,
LPIN2, SLC34A3, SLC4A11, SMG8, AMBRA1, ZNF429, ZNF623, CTNNA1, ZNF726, LIPT2, CD3D, SLC9D1, SKI, ADARB1, NDOR1, LYST, CCDC57, CHMP6, AKAP3, MAPRE2, GGT6, ZFYVE28, TMEM231, TEX30, DHX8,
LRRC57, MARCHF2, AAMDC, CYP2R1, PUDP, NPC1, TEX261, ARGLU1, LTK, FRS3, ZNF682, LDLRAP1, EFR3B, SCN5A, SCRIB, KLHL17, KIZ, CSTF2T, NKD1, KRCC1, CYB561D1, MGAM, ZSWIM6, KIFC2, ADAMTSL4,
CRNKL1, ETV3, MAPK8IP3, HID1, PROSER3, GPRASP1, ZNF701, MICAL2, RAD54L2, EGR1, ZNF791, MROH1, SUPT6H, NOAZFP, POLR3C, IFT70B, PSTK, C1orf159, TXNIP, SUGP1, DHRS2, ITGA1, INPP4A, BNIP1, YWHAB,
MPPE1, ZNF93, DHX16, RTL5, BSDC1, IRAK1BP1, STOML1, ARPC4-TTLL3, SUPT5H, MOSPD1, EIF5B, ZNF354B, STOX1, ARID5A, ATXN7, ZNF454, CDK7, ACSF3, MYO5A, ZNF589, DYRK1B, HIPK1, TPRA1, PSME3IP1, ZNF707,
JAK1, MAPK8, ALDH1L2, DDX42, TFDP2, MAP1LC3B, ZNF780A, CASP8, ZBTB5, MCOLN1, UBIAD1, ZNF700, MBLAC2, LRRK1, GZF1, ZNF227, RBM22, CLDN12, VRK2, MTNAP1, MIB1, CDH18, LAMP2, HIPK4, SUCO,
CBFA2T2, POLR1H, PABPC1L, CSTF2, IFT46, GPATCH4, TSEN15, TMEM39A, GNA11, CRY2, PGBD2, ZNF823, GORAB, UQCRHL, RBM14-RBM4, ZCCHC4, NECAP2, ZNF160, RRAD, ARID1B, ZNF761, ORC6, AKAP13, ABTB1, MAGEH1,
CCPG1, POGK, IQGAP3, ARL6, FYCO1, ZNF846, NFKBIZ, AP3S2, SLC24A1, RUFY1, TUT1, GORASP2, CORO6, USP54, CNTRL, CEP152, ZNF730, LZTFL1, HERC2, TRAPPC14, DDI2, CYB5R1, KIAA1614, ZNF324, CPSF4,
TMSB15C, TRAM2, ZNF22, ZNF280D, TIRAP, ILRUN, ERCC1, DGKQ, UPF1, MKS1, GK, IGIP, KIAA0319L, RNF128, DMXL2, COBLL1, PDLIM7, SLC36A1, GVQW3, SPOCK3, HJURP, HLA-E, FARP2, PMP22, TRIM26,
WEE1, ZNF697, CRAMP1, SLC18A2, ITPR1, CEP295, FYRD1, ZFP41, USB1, SRP68, CCDC66, CHEK1, SLC5A6, MYEF2, PARG, STARD7, POLR2A, TELO2, HYCC2, DPF1, MLF1, C6orf62, RNF20, KIF4A, GCC1,
ARMC1, TAF4B, SNAPC2, SNX18, NXF1, ARMC8, THRAP3, ZSCAN29, WHAMM, PPIP5K1, HNRNPA2B1, MYOZ1, TEX2, CRACR2A, KLHDC9, HIPK2, FAN1, SMIM44, ZFYVE1, BAIAP2, ADGRL3, NOXA1, METTL18, EXOC8, TRAPPC10,
MACROH2A1, ARMCX5, ULBP1, UBE2Z, TERF2IP, RNF31, SPACA6, TUFT1, CDK12, PTGES2, SLC31A1, CIRSR, TMEM177, STPG3, UBOX5, ZNF736, NEK3, GOSR1, ARIH1, CREBL2, ZNF619, TTC14, MARF1, MTMR1, DNAJC13,
ICAM5, DGCR8, CLPX, SRSF5, CACFD1, B4GALT7, SYTL5, CHD6, MT1X, ZNF517, CCDC28A, G3BP1, PCNT, SRSF6, ARFGAP2, GTF2H4, CDK11A, ARHGEF11, ZKSCAN1, OSBPL7, KIAA1958, ZNF75A, ZNF675, SEPSECS, ZFR,
ZNF30, HIRIP3, HFM1, GINS4, DOP1B, TRAFD1, BET1L, DNMT1, ZNF85, NAT10, SLU7, ZIK1, ZNF302, ZFP82, DRC4, ZNF527, WIPI1, CYP20A1, ALKBH8, ZNF320, NSMCE4A, TMEM214, FAM111B, ARL6IP1, NCOA3,
JRK, PRRG1, NBR1, CCNL2, PAPOLG, VDR, SLIT2, SUSD5, TRIP4, MUTYH, DCT, THOC7, ARHGEF19, C21orf58, ZSCAN16, ENKD1, PNPLA4, KDM8, ZNF212, ZNF433, CDCA7, DEF8, POC5, DENND4B, RBM6,
HERPUD2, PRX, ELL, ZDHHC1, SLC15A3, USP38, PIK3C3, PRMT7, ZSCAN30, PGR, TRIM66, WDR7, LIN9, SENP8, BMS1, UBE2O, KLHL24, NUP188, ASH2L, TNFSF18, TEX15, FRMD8, FAM78A, NATD1, PGBD1,
ACTL6A, ANAPC2, TUBGCP4, KIF3B, DAAM2, ROPN1L, ATG2A, FBXL20, MBTPS2, TAF8, FAM111A, ACO1, WIPF2, EXO5, UEVLD, RNASEL, EIF4EBP2, AARS2, DNAJC18, LRCH4, ACP2, CHTF8, HMG20A, RSAD1, CCNT2,
TMEM168, BRD3OS, C2orf68, SFI1, PDPR, FKTN, MED23, TRIM36, FIMP1, PRNP, ASF1A, CCDC6, AP4E1, THBS4, ZWINT, PDPK1, STAT5B, CMTR1, RIOK2, FZD6, MMGT1, SLFN5, DNAAF8, DNAH17, PSKH1,
MAPKBP1, ZNF445, ATF7IP, ENDOD1, ADORA1, SHOC1, PERM1, ZNF789, HAUS3, DHX29, SPAG9, CHORDC1, ZNF765, LONP2, PFKFB2, ZNF671, KCNN4, SLC6A17, IBA57, PKP4, HARBI1, WDR75, ZNF607, RNF38, ZNF808,
COG1, NOL6, JMJD7-PLA2G4B, DNAJB2, ZNF146, GOLPH3L, LAMC1, ANKRD42, COL24A1, PCYT1A, PROSER1, STK32A, TRIM44, RBM43, APOOL, ZNF480, UBN1, NXT2, SIRT7, CNBP, EOLA1, FKBP5, LINS1, TMX4, GNL3L,
WDR19, ARHGAP18, WFS1, MED28, ALAD, NUP93, FBXO8, ZNF470, TTC5, LHB, COLEC11, ATP5MF-PTCD1, EMC1, SH3GL2, TMEM50B, TIMM9, FAM229A, ARK2N, SERINC3, AMACR, OGA, LRRFIP2, BFAR, ZNF347, RNASEH1,
PIGO, ARAP1, FBXW9, OR2F1, GNB1, UBAP2, TMEM175, ZNF680, IFT38, FBXO10, KATNB1, ZNF768, PPM1B, MORC3, CTNNBIP1, RPS6KL1, BRPF3, LATS1, C2orf92, ZFP90, TCHP, GRN, KCNF1, RBM39, ZNF621,
SH3BP2, ZNF500, MRPL19, MED29, SNAPIN, ST7L, ZNF568, FHIP1B, ITPRIPL1, LPP, ARPIN-AP3S2, STAT2, ARFRP1, PM20D1, HECTD3, ZNF443, GOLGB1, GPAT4, ENTPD1, CTR9, TAFAZZIN, PIGBOS1, FBXL15, NADSYN1, RAB5A,
ZNF571, AP5Z1, TMEM192, CDK8, BUB1, TMEM86A, ZNF646, ZNF358, PNPLA7, TRAF6, CLSTN1, CDH26, GNG3, TTBK2, SEC31B, EMILIN2, ZNF70, RHOT1, PRPF18, RMP64, NRIP3, TBCCD1, DOP1A, HEXIM1, ILK,
ABHD16A, MITF, PITPNM1, TTC7A, WDR47, HEATR3, ANKRD46, IMPACT, RBP7

Down-regulated or lower (314):
AGPAT5, BUB3, PTCD3, RIPPLY2, DSN1, FAM20C, ARHGEF2, ZNF608, SRXN1, ZNF395, SENP3, ID1, PTGES3, INTS10, PPP2R2A, LOX, ID3, FGF13, SCD, RNASE12, SCO1, MCFD2, GSTP1, KMT5A, SEPHS1,
SYT6, PSMD5, MMUT, OCLN, SMAD6, TSPAN12, LRFN4, HNRNPDL, TBC1D1, PCDH17, SLC17A5, UTP18, DLL1, PTCHD1, PFAS, UBXN8, CYB5D1, GNPNAT1, OTX2, IFI16, NR2F1, SLC25A37, LRIG3, MPPED2, HOXA10,
ARL4A, HSPA1L, TARBP1, HOXC11, DCAF6, TRMT2A, RPF2, MCC, PLD6, COPS3, UBL4A, ST13, GALNT3, ZNF747, ZHX2, MLXIPL, LARS1, SLC19A1, ALKBH5, GTF3C6, FGFR2, C8orf88, SNCA, NF2, ANP32A,
LRFN1, TDP1, SPRYD4, TENM3, FADS2, GABRB3, GJB2, ATXN10, HPRT1, EBF2, MYB, APEX1, TTLL12, RGS19, SYNGR1, SPART, PBX2, POLR1A, SHROOM3, CHMP7, GLOD4, LIMA1, MANEAL, POMGNT1, DNAAF2,
KBTBD11, GPBP1L1, SPATS2, RBM23, PRKCH, DBNDD1, ALDH6A1, GDF11, DDX47, ARMCX2, CARS2, CBX6, EIF2S3, RUNX1T1, TRIM35, JCAD, PCBP1, SREBF1, PLPP6, HOXB5, DHX9, CCDC8, COA6, TMEM97, GALNT14,
TNFRSF10D, LONRF1, HOXB6, ELOA, UBA2, SIRPA, FDFT1, CNNM1, ENPEP, SACK1G, FOSL1, TSR1, OTUB2, BCL7A, ZNF536, MYOM2, DEDD, FOXB1, CAMKK1, IFNLR1, ELOVL6, HOXC9, SH2D5, MLLT11, CBX2,
SULT1A1, PYGL, ACLY, DENND3, SRR, BNIP3L, CHST3, ABHD17C, DPYSL2, NDNF, ZNF503, SERTAD4, MTURN, ETS2, TMEM132E, HHIP, FBXL19, ALG12, ST3GAL1, GPRC5A, PKIA, KLF13, RAPGEF5, COL2A1, INKA2,
CD99, UBE2G1, PLXNA2, MFHAS1, GOLPH3, PHLDB2, BRI3BP, THAP1, SLC39A10, ESYT1, RNF145, NTN1, VRK1, B4GALT5, MUSK, FBXO21, KIF1C, DLX1, TSPAN2, SLC39A1, PNMA1, APOBEC3C, GPX8, CNN3, PKP2,
EXTL3, RAB23, TRIM9, XPO7, STRN3, ETV1, ASS1, FXR2, PGF, ZNF410, AIF1L, ARID5B, ATP6V1B2, DLC1, HNRNPF, KBTBD4, MTHFD1, MED31, CCAR2, ZBTB2, RORA, SACK1H, MAP2K4, PPFIA2, ALDH3A2,
ZNF143, CERK, DVL2, JPT2, TARS1, TNFRSF10A, COLEC12, FOXG1, HOXC13, MTUS1, EDARADD, CDH19, RFLNB, SFXN1, SLC1A3, GEMIN4, REEP4, PHF23, SNX6, SBK1, GRID1, TJP2, FOXA1, EIF5, TMED10,
RARB, TMEM79, SMOC1, ALDH1A2, NEFL, CMAS, NXN, TUSC3, CD24, DHCR24, ANKRD6, MOAP1, OXCT1, RND3, MSX2, LTAP1, YWHAE, MGST1, OTULINL, TMEM100, SDC2, SLC25A2, KPNB1, PCDHB16, SFPQ,
RBMX, ASPNAT, TRIM16, DAXX, NSUN2, KIF26B, SMYD2, TOP3A, CALCB, BMP2, CHST11, NEFM, MSI1, ATXN7L3B, KCTD9, PRPSAP2, DNAJC14, EXD2, SLC39A14, SALL2, PIK3R2, NKX3-1, TMEM69, PNPLA6, MARCKS,
GSE1, GNAZ, FLRT3, SART3, CDH11, PAFAH1B1, MAPK8IP2, AK4, HOXC4, C19orf12, PAX9, LRRC42, ZNF286A, SPHK2
